Set: LJP005 MDAMB231 24H-trametinib-0.37
Species: Homo sapiens
Database: Enrichr library LINCS L1000 Chem Pert
Set type: genes differentially expressed after treatment with a drug or compound
Resource: https://clue.io/

Up-regulated or higher (113):
FOLR1, SPINT1, SPOCK2, DNAJB2, JUP, CD55, LBH, LDOC1, AKR1C2, MAGED2, GPC1, SLPI, MEF2C, FYN, ECH1, AKR1C1, PDLIM1, PRKCI, THBS2, IGFBP3, ATF3, CFB, BLVRB, NFKBIA, IGFBP5,
MYL9, ADCY9, PXDN, EFNA1, PALLD, ZBED2, LOC100505650, SLC7A11, YPEL5, AQP1, EFEMP1, SCNN1A, TPD52L1, ARID5B, F13A1, SULT1A1, ERBB2, LIMCH1, DUSP1, ITGAV, SDC2, CAPN1, CRYAB, SLC34A2, MUC1,
HMOX1, ICAM1, ERBB4, C1S, EPAS1, BAMBI, SC5D, MXI1, ARMCX3, MAOA, ABLIM1, FTH1, IL32, GOLGA8B, RARRES2, CUX1, VAMP8, COLEC12, BCAM, KIF2C, ID3, HBB, FILIP1L, TPM1, TAGLN,
AHNAK, MBNL2, SELENBP1, DSTN, CITED2, CBS, CLU, PBXIP1, NEAT1, KRT8, TIPARP, SATB1, FCGBP, NUPR1, GJA1, COL5A1, PIK3IP1, CSRP2, WFDC2, CYB5A, STXBP2, GLS, CBLB, DHCR24, DCN,
CGA, DHRS2, ID2, TGFBR3, FHL1, FOSL2, CLIC3, GOLGA8A, RPL31, NXN, TNNC1, TCEAL2, HSPB8

Down-regulated or lower (92):
ABHD2 GINS1 GALNT3 ADRB2 HBEGF MTHFD1 DKK1 HOXB7 CEACAM1 EFNB2 CXCL9 MCM10 CENPU POLE2 TRIB2 STX1A CCND1 MCM7 FEN1 TIPIN RASA1 PKP1 CDC6 CXCR4 CXCL1
NT5E MCM5 CDC25A MCM4 FOSL1 TMEM158 NCAPG2 CDCA4 UBE2S RFC3 MCM3 AURKB GINS2 NETO2 ACYP1 TOP2A DUSP4 PLAU PARP2 PCLAF ZWINT MCM2 CDC45 ALDH1A3 SPRY4
PRSS3 DTL EZH2 PHLDA1 TYMS RRM2 MMP1 PHLDA2 NET1 MYO10 PRIM1 NFE2L3 MAP4K4 NIBAN1 IL13RA2 MYBL2 TMPO RPA2 STC1 POPDC3 FANCI PNP MCM6 CKS1B ETV5
ANP32E ASF1B MELK SPRY2 SOX9 CKLF CXCL10 ETV1 GEM ACOT7 SCML1 TCN1 COL13A1 MYBL1 PLAT VRK1 PCNA
